# BB-89-HE42_0.01uM

Organism: Homo sapiens
Source: Harmonizome dataset NIBR DRUG-seq U2OS MoA Box Gene Expression Profiles
Set type: drug perturbation
Association: gene-drug perturbation associations by differential expression of gene following drug perturbation
Measurement: gene expression by RNA-seq

Dose=0.01uM, 4-(6-bromo-1,3-benzodioxol-5-yl)-3a,4,5,9b-tetrahydro-3H-cyclopenta[c]quinoline, GPER antagonist targeting GPER1 (Novartis, 3136844)

Increased expression (39):
S100A6, LGALS1, UXT, FAU, S100A2, TIMP1, EIF3K, RPL28, UBC, TMEM258, COX5B, RPL10A, PSMB3, NDUFA11, RPL35, RPS3, RPLP2, PSMB6, C12orf57, IFITM3, SSR4, SNU13, RPS16, FAHD2A, PTRHD1,
RPL36, COX6B1, RPS5, RPP21, NDUFC2, COX8A, NDUFS7, PITX1, RPL30, COX6A1, RPS15, NME1-NME2, COX4I1, NDUFB8

Decreased expression (3):
- USP34 (ubiquitin specific peptidase 34)
- NPR2 (natriuretic peptide receptor 2)
- SEC23A (SEC23 homolog A, COPII component)

Link: https://pubchem.ncbi.nlm.nih.gov/compound/3136844
